Organism: Homo sapiens
Source: CM4AI KOLF21J CRISPRi Gene Perturbation Atlas, Harmonizome

Up-regulated genes (262):
A3GALT2, ACOT1, ADRA1B, AMBP, AMDHD1, ANKRD55, ANXA1, ARL14EPL, ARMCX5-GPRASP2, ARSF, ART1, ART5, ASDURF, ASPH, BCL2A1, BECN1, BEST3, BMP1, BTK, C18orf63, C19orf67, C1QTNF7, C1QTNF9B, C2CD4D, C5AR2,
C7orf57, CA7, CA9, CARD6, CCDC17, CCDC89, CD1D, CD27, CDX2, CFP, CHRM1, CIAO1, CLCN1, CLCNKB, CLDN5, CLEC2L, CLEC4C, CMTM5, CNR1, CPB2, CPN2, CRISP1, CSTA, CXCL13, CXCR4,
CXorf65, CYP2U1, DDI1, DEFB109B, DGKD, DLEC1, DLL1, DLX4, DNAJB7, DNAJC12, DNASE1L2, DOCK7, DRC5, DRC7, DYNAP, EEIG2, EFCAB12, ENTPD8, EPCIP, EVPLL, F5, FAM151A, FCGR2A, FOSB, FOXN4,
GABRR1, GAD2, GALR2, GASK1A, GBP4, GCNT1, GDF6, GGT6, GIPC3, GLCE, GLT6D1, GOLGA8T, GPBP1, GPR55, GPSM3, GREM1, GREP1, GSC, GTF2E1, H3C3, HAO2, HAS1, HDAC1, HEPHL1, HHEX,
HLA-DPA1, HSPB6, IFNL4, IGFBP2, IRF8, ITGA10, ITGAL, ITIH4, ITPKA, IZUMO3, KCNE2, KCNJ5, KCNJ6, KCNK15, KCNT1, KIAA1755, KIF1A, KLHL10, KLLN, KRT72, LAT2, LDLRAD1, LMNTD1, LMO2, LPP,
LRRC56, LRRC72, MAMLD1, MAPK11, MCPH1, MDM2, MEAK7, MEIKIN, METTL21C, MGP, MIA, MILR1, MIP, MOGAT3, MORN2, MRLN, MS4A5, MSN, MTMR7, MTOR, MUSK, MYH13, MYOM3, MYPN, NKAIN1,
NODAL, NOTCH4, NPHS2, NR1I3, OGDH, OR13H1, OR2A7, OR2L2, OR56B4, OSR1, OVOL2, P2RX1, PADI1, PADI4, PADI6, PATE2, PAX2, PCCA, PCDHB1, PCDHB11, PCDHB14, PCDHGA1, PCDHGC4, PHKG2, PITX2,
PKD2L1, PLCH2, PLG, PLGLB1, PNLIPRP1, PNPLA6, PODN, POF1B, POLG, PPP1R3E, PRG2, PROB1, PROM2, PRRT2, PRSS33, PSAP, PTH1R, QRFP, RAB40AL, RASAL3, RBP4, RCVRN, REELD1, RGPD4, RNF222,
RNF227, ROM1, RPEL1, S100A4, SAMD7, SDS, SELE, SLC22A1, SLC22A10, SLC25A41, SLC38A3, SLC49A3, SLC8A1, SLCO1C1, SMC3, SNX31, SP3, SPARC, SPATA31C2, SPEF1, SPINK4, SPNS2, SQOR, STARD9, STING1,
SULT2B1, SYT15, SYTL2, SYTL4, TBC1D28, TBX1, TBX10, TEX2, TGM1, THRSP, THSD4, TIE1, TIMD4, TMEM176B, TMEM273, TMEM35A, TMEM86A, TMIGD2, TMIGD3, TOMM20L, TPPP2, TRIM55, TTC16, TTC36, TXLNB,
UBE2O, UBQLNL, UNC80, VMO1, WBP11, WDR97, XKR3, ZBTB26, ZBTB33, ZMYND15, ZNF7, ZNF843

Silenced gene: PYGM
